# BRD-K07691486_-666_MCF7_6.0_h_10.0_um

Organism: Homo sapiens
Source: Harmonizome dataset LINCS L1000 CMAP Signatures of Differentially Expressed Genes for Small Molecules
Set type: small molecule perturbation
Association: gene-small molecule associations by differential expression of gene following small molecule perturbation
Measurement: gene expression by L1000 assay

Increased expression (58):
1060P11.3, ADO, AKAP8L, APBB2, AREG, ARL4C, BEX4, CCL8, CCN1, CLEC2B, CPE, CXCL10, CXCL11, CYP4B1, DDB2, DKK1, DKK3, EMP1, ESR1, ETS2, FHL1, FOSL1, GADD45A, GBP1, GBP2,
GJA1, GSDME, H1-2, H2BC12L, H2BC21, HLA-DQB1, HSPA6, IDO1, IER5, IKZF1, IL32, ITM2A, JAG1, MAFF, MICAL2, MMP10, MN1, MYRF, PEG3, PELI1, PNMA8A, PPP1R3C, PRNP, PSAP, RAP2C,
SCUBE2, SESN1, SPINK2, SPON1, TM4SF1, TUFT1, TXNL4B, WARS1

Decreased expression (69):
- SORL1 (sortilin related receptor 1)
- NREP (neuronal regeneration related protein)
- DNM1L (dynamin 1L)
- IRS2 (insulin receptor substrate 2)
- NEK2 (NIMA related kinase 2)
- HMMR (hyaluronan mediated motility receptor)
- ANKRD36B (ankyrin repeat domain 36B)
- CREB1 (cAMP responsive element binding protein 1)
- PIGB (phosphatidylinositol glycan anchor biosynthesis class B)
- HOXC6 (homeobox C6)
- SLIT2 (slit guidance ligand 2)
- DLGAP5 (DLG associated protein 5)
- MSRB1 (methionine sulfoxide reductase B1)
- ACSL1 (acyl-CoA synthetase long chain family member 1)
- TACC3 (transforming acidic coiled-coil containing protein 3)
- DEFB1 (defensin beta 1)
- ANP32A (acidic nuclear phosphoprotein 32 family member A)
- CEBPA (CCAAT enhancer binding protein alpha)
- ZHX2 (zinc fingers and homeoboxes 2)
- ZWILCH (zwilch kinetochore protein)
- GTSE1 (G2 and S-phase expressed 1)
- KIF23 (kinesin family member 23)
- PRC1 (protein regulator of cytokinesis 1)
- SLC27A2 (solute carrier family 27 member 2)
- KIF14 (kinesin family member 14)
- TPR (translocated promoter region, nuclear basket protein)
- HOXC10 (homeobox C10)
- GNAS (GNAS complex locus)
- MS4A3 (membrane spanning 4-domains A3)
- SLC2A6 (solute carrier family 2 member 6)
- ADI1 (acireductone dioxygenase 1)
- KIF20A (kinesin family member 20A)
- OPN3 (opsin 3)
- HMGB1 (high mobility group box 1)
- HP (haptoglobin)
- CDC25B (cell division cycle 25B)
- NR2F2 (nuclear receptor subfamily 2 group F member 2)
- CEP55 (centrosomal protein 55)
- INTS3 (integrator complex subunit 3)
- NPR3 (natriuretic peptide receptor 3)
- SERPINE2 (serpin family E member 2)
- CENPF (centromere protein F)
- CA12 (carbonic anhydrase 12)
- ADGRG2 (adhesion G protein-coupled receptor G2)
- SPC25 (SPC25 component of NDC80 kinetochore complex)
- CDH2 (cadherin 2)
- TBC1D31 (TBC1 domain family member 31)
- ATF5 (activating transcription factor 5)
- CDC20 (cell division cycle 20)
- TAF15 (TATA-box binding protein associated factor 15)
- ENPP2 (ectonucleotide pyrophosphatase/phosphodiesterase 2)
- IMPA2 (inositol monophosphatase 2)
- SLPI (secretory leukocyte peptidase inhibitor)
- CNOT7 (CCR4-NOT transcription complex subunit 7)
- AURKA (aurora kinase A)
- MYO6 (myosin VI)
- DCN (decorin)
- BUB1 (BUB1 mitotic checkpoint serine/threonine kinase)
- CCNA2 (cyclin A2)
- PLK1 (polo like kinase 1)
- SLC26A2 (solute carrier family 26 member 2)
- UBE2S (ubiquitin conjugating enzyme E2 S)
- DEPDC1 (DEP domain containing 1)
- TCFL5 (transcription factor like 5)
- ASPM (assembly factor for spindle microtubules)
- H2AX (H2A.X variant histone)
- LXN (latexin)
- TMEM100 (transmembrane protein 100)
- GABPB1 (GA binding protein transcription factor subunit beta 1)
